JAK1.JAK2.JAK3.TYK2 CPC013 ASC 24H:BRD-K31283835-001-01-9:10
Homo sapiens, KEA3, L1000FWD kinase drug targets library

Content: genes that change under drugs that target the kinase (L1000)

Genes (450):
ACACB PIGP CCR1 SLK ADAMDEC1 GALNT7 AZGP1 EIF1AY ENO1 MYO5C GBP2 AGTR1 DPYSL3 PFN2 INSM1 NPY SFTPA2 MARCHF6 VTCN1 TMED5 ACAT2 CDK14 NAMPT CD163 SFTPC
NUP62 UBE3B APOBEC3A P4HA2 TSPAN8 SNRPE PHLDA1 DHFR MRTFB RASGRP2 SOX9 IFIT1 A2M NPEPPS CHN2 AQP3 TRAPPC3 PRRC2C GNE BHMT RPS4Y1 RAB29 F2RL1 CHPT1 AMPD3
SERPINF1 TMEM47 ANKRD28 PTMA ZNF589 FGF13 COL4A3 TMC5 S100P SAMSN1 ARHGAP44 DRAM1 EREG CNPY3 EGR2 SGK1 TPSB2 SLC25A46 S100A10 SACM1L CLEC2B ST3GAL6 RGS10 FBLN2 HAGH
RAB11FIP1 AHSP HERC6 TBC1D9B DST VCAN LITAF LDOC1 CHI3L1 MAOA ETV1 GDF15 F13A1 ITPR1 ACTG2 KRT19 YBX3 NRGN RBKS SMPDL3A AXL PGC REEP1 MSMB TKTL1
COL9A2 PPP2R5A S100A8 HLA-DPA1 FZD10 HLA-B ATP1A2 HIGD1A IVNS1ABP RNF167 H2AC6 ZNF91 GHR CCL2 ICA1 GZMB INTS6 FOSB SORBS1 DYRK3 PLVAP PIPOX SIX1 GAPDH RAB27A
CXCL12 RPL37A LTB FCGBP DCPS TPM2 ARMCX1 FST FBLN1 TSPAN13 TCEA2 SQOR TF IFI16 ANKRD36B DUSP2 ITIH5 STC2 S100B CEBPD AOC3 CTSE SERPINA1 LAGE3 SPON1
RASA4 HOMER1 WFDC1 NUP85 HOPX ARHGAP15 UCHL1 HTRA1 ECM1 MMP11 MOCOS NPY1R SNRPB RGS13 DCXR DKK1 GNPTAB DDX3Y FOSL2 KCNJ16 MYB MECOM APLP2 FGF18 NNT
PPIF LY6D CSRP1 STAB1 CX3CL1 PDE9A UCP2 TMEM231 GSN RBBP6 TMEM38B TUBB2A NVL OLFM4 PRKACB RDX SGSH DAAM1 PDS5A PUF60 PLPP3 CYP2A6 BSPRY NID2 GPM6A
NME4 TPR TLCD3A SMARCA1 DUOX2 CARHSP1 EGR1 CPE KIZ TBC1D9 SH3BP4 RRS1 ACKR3 SLC34A2 CTNNA1 FRZB H4C3 MICALL1 ASPN VEGFD CYP4B1 ENTREP1 NEFH DEPTOR ABCA8
RPS6KA1 BTG3 MCAM TOX3 MTARC1 SST P2RY13 CA12 VDR CAV1 EIF5A FLOT2 CERT1 TNPO1 HLA-C DRC9 TFR2 IGKV4-1 BUB3 SERINC3 CALB1 HSPA14 CHST2 IGFBP3 NKX2-1
EIF2S3 HPSE MMP7 PSMD10 ABCC4 CAMK2N1 CDKN2A TPBG CSRP2 OAT WT1 PAK6 SFTPB JPT1 USP1 CNN1 FTH1 IFI30 MEF2A KCNJ2 PTK2B CDA PPP1R1A SQLE DYSF
SLC25A24 BBX SFTPD SYNM GUSBP3 ITM2C IGLV3-19 IGLV2-23 IFT57 PLIN1 CHAC1 IRS2 RPL38 FKBP11 DENND1B TPSAB1 DKK3 SCD SCGB2A1 STAT1 STXBP2 FUCA1 SLC2A3 RAP1GAP2 SLC22A1
CEACAM1 PREPL MAFB RNASET2 S100A9 NR2F2 CLIC4 TARBP1 GPD1 LY6E RALA AP1S2 CAV2 TPP1 NOTCH2 TIMP3 BAMBI ANXA1 PALLD SH3BGRL LAPTM4B CTSB CA2 PDLIM5 PRKCB
NR2F6 MMP9 ATP2B4 ACSL3 TMEM97 AKAP12 ABLIM1 PRPS1 CLDN18 CYP1B1 CCL18 COG7 IGKC POU2AF1 LAP3 LYN AKR1C1 TNS3 CDC20 IFI44 GPX1 S100A12 SEPTIN6 UBE2E3 LARP6
EPHA2 OSBPL8 MRPS16 FSCN1 KRT17 CARMIL1 MPC1 C9 CUX2 MICAL1 CXCL14 CD44 HLA-DOB DMAC2L PYCARD SPDEF PTGER4 LINC00342 CLDN3 ADA2 CD14 GUCY1A1 PDGFRA HDAC6 CNN3
CCNI MPDZ FHL2 POR GRB10 DNASE1L3 LGALS3BP MPZL2 CLEC11A MSLN JAG1 NBL1 SCNN1A PTX3 FERMT1 RNF128 KMO RSU1 CCND2 IL2RG RBP4 XIST RBM47 EGFL6 CEACAM5
KDM5D OSBPL10 EVA1B NIBAN1 GNLY IGF1R RTP4 ATP6V0E1 PPP1R3C HDAC9 CLTB RGS5 TSPYL5 BPHL ID4 ACTN1 EFEMP1 BHLHE41 COL4A5 TM7SF3 STC1 CKB PDE2A RAB20 C1QTNF3
ATM CCL8 AKR1C2 GSTA1 H3-3B SLC38A1 DGKA KRT23 OAS1 TLE1 HOXB7 ITPKB MARCKS DUSP11 MTMR11 SCGB1A1 FYB1 GLS SLC7A5 ALDH1A3 ADIPOQ IFI44L CALR CD69 AHR
